Organism: Homo sapiens
Source: Harmonizome dataset LINCS L1000 CMAP Signatures of Differentially Expressed Genes for Small Molecules
Set type: small molecule perturbation
Association: gene-small molecule associations by differential expression of gene following small molecule perturbation
Measurement: gene expression by L1000 assay

Increased expression (91):
1060P11.3 A2M AMIGO2 ANGPTL2 AZGP1 BCL2 BTG1 CALCOCO1 CAMK2N1 CCN2 CCNG1 CCNG2 CEP68 COLEC12 CREBL2 DALRD3 DNAJC12 DUSP1 EFNA1 EIF4B ENPP1 ERBB3 ERBB4 ESR1 FOXO4
FXR1 GAS6 GMPR GPNMB GSN H1-2 H2AC6 H2BC5 HBP1 HECA HIGD2A HLA-E HMOX1 HSD17B11 KDM3A KIZ KLHL24 LETMD1 MGLL MINDY1 MPPED2 MVP MXI1 MYLIP NOP53
NPDC1 NUPR1 OPHN1 PAWR PDCD4 PIK3IP1 PLK2 PNRC1 POLR1D QARS RB1CC1 RBP1 RFX5 RGS5 RNASET2 RPL31 RRAGD SAT1 SCUBE2 SELENOP SERPINA3 SERPINF1 SH3BGRL SLC35E2B SNHG32
SPATA20 ST6GALNAC2 TBC1D9 TBX3 TGIF1 TMT1A TNFSF10 TNS3 TPP1 UBXN1 VAT1 VEGFA WDR45 WT1 YPEL5 ZNF91

Decreased expression (86):
ACOT7 ATAD2 CCNA2 CD320 CDC25A CDC42 CDC6 CHORDC1 CKS1B CLU CMC2 CSTA CYBA CYCS CYP1B1 DCXR DHCR24 DHCR7 DTL EBP ENC1 ENO1 EREG FABP5 FASN
FEN1 G6PD GALE GCH1 GINS1 GINS2 GLIPR1 H2AX HOPX HSPA14 IDI1 JMJD6 LAPTM4B LMNB1 LRRC59 MAK16 MCM10 MCM5 MCM6 MELK MRPL12 NME1 PBK PCNA PDSS1
PHLDA2 PKM PNP POLE2 POLR3K PPIF PRMT1 PYCR1 RAB5IF RFC5 RPA3 RRBP1 RRM2 S100A2 S100A9 SCEL SERPINA1 SERPINE2 SFN SKP2 SLC16A3 SLC7A5 SNRNP25 STRA13 SUV39H1
TAGLN2 TIPIN TK1 TLR4 TMPO TNC TUBA4A TUBB6 TUBG1 VRK1 ZWINT

Gene list: BRD-A18328003_GDC-0980_MCF7_24_h_3.33_um
